# ZSWIM7

Organism: Homo sapiens
Source: Harmonizome dataset CM4AI KOLF21J CRISPRi Gene Perturbation Atlas
Set type: gene perturbation
Association: gene-gene perturbation associations by differential expression of gene A following perturbation of gene B
Measurement: gene expression by RNA-seq

zinc finger, SWIM-type containing 7.  (NCBI Entrez Gene Database, 125150)

Increased expression (262):
SYCP1, PRICKLE4, TRIM17, TRIM10, CRB1, OR2A42, PCDHB1, TNNI1, TBX15, APLN, WT1, LMO1, CORT, SPINK6, BTN1A1, SYCP2, HRH1, RNF17, ELF4, ZACN, SLC6A2, CARD16, MAP3K7CL, SLC5A9, FAM167A,
CHRNG, MS4A4E, OR2J3, FAM90A1, PTK6, ATOH7, SLC39A12, LGALS4, CLEC14A, TNFSF4, KCNU1, PNLDC1, TECTA, CCDC83, RNASE6, TMEM184A, HBM, HEPHL1, FOLR3, FABP2, MFAP4, FLI1, ANKRD34A, NRROS, CYP4F12,
C3orf22, GLRA3, LGI1, NPIPA8, ABI3BP, DSPP, LY6S, GIPC3, DDC, OTOA, YPEL4, MCHR1, PROP1, CLDN16, TCERG1L, SPRR2A, FIMP1, ASPNAT, PDF, IRAG2, NECTIN4, SPEGNB, MAP3K4-AS1, C17orf114, SMIM45,
CLEC20A, ARMH2, FLACC1, DEPP1, H4C1, RADX, VSIR, GPAT3, CEACAM8, C20orf202, MIP, AWAT1, C10orf67, GOLGA6L4, IL31RA, TEX101, ZNF280A, PCDHB12, ERAS, PRB1, ZNF99, ZNF98, SASH3, SCART1, TMPRSS7,
GC, SELL, ABCA8, SDR16C5, LRRN4CL, DYNAP, ABCB11, ASIC4, HAL, OR2D2, SAMD11, SLC22A11, PITX3, IFI16, C2CD4D, TP53AIP1, A3GALT2, ANKRD53, ZNF703, EDN2, CLDN34, LSMEM1, SMIM17, SCNN1B, ANKRD33,
TBC1D28, AZIN2, FZD9, NPBWR1, DNAJC22, CRHBP, FOSB, GCOM1, ITGB3, CYP2A6, CER1, ALDH3B1, ALDH3B2, IL1A, CCDC27, EMP1, FAM209A, ISLR, C20orf144, SLC6A12, CDHR5, MAP3K19, C8G, CHIT1, CAMK2A,
SLC32A1, GOLGA6D, CALHM2, P2RY13, TMEM31, CFP, EFCAB12, ORM2, C17orf78, ADAM29, ADAM20, LYPD5, CLCNKB, IL10RA, PLCD4, HLA-DMB, FKBP1C, IRX4, SPINT4, PIK3C2G, MZB1, NRGN, LPO, TMEM255A, TEX26,
CEACAM21, ASAH2, LAMP5, ROM1, PPEF2, SLC22A31, AMER3, SLC7A4, POTEF, SLC38A3, WFDC10A, NGB, ALDH3A1, UBXN10, TMEM86A, LCP2, APOL6, MPZL2, HGF, HAPLN2, PROC, RABEP1, R3HDM1, SEMA5B, PIP4K2A,
DPP7, CCDC150, RLIM, JADE2, DHRS2, NCCRP1, GRM7, KLF1, SPON1, MZT1, SYTL2, SLC5A8, CORIN, COL27A1, CEP164, SKA3, SDHA, PRPF18, UNKL, RPS27L, DPYSL2, ZNF383, KPNA4, TNFSF9, FABP3,
VSTM1, KCNC3, PURA, MAP2K7, CAPN15, RPRD2, BCL9L, ADGRV1, FRY, PSMF1, GAB3, ZNF497, SLC16A8, UBE4B, RRH, SOX7, EQTN, DIABLO, PCDHB3, MAP1A, PCDHGA8, RUNX1, UBE2E2, ZNF426, ZNF416,
DALRD3, LTAP1, C8orf88, MESD, HERC2, OTULIN, ARL10, ZNF143, ARHGEF6, MBD1, KLF7, HDHD3

Decreased expression (137):
- KCNE3 (potassium voltage-gated channel subfamily E regulatory subunit 3)
- RASSF10 (Ras association domain family member 10)
- PKD1L1 (polycystin 1 like 1, transient receptor potential channel interacting)
- MT1M (metallothionein 1M)
- RSPH6A (radial spoke head 6 homolog A)
- TMEM150A (transmembrane protein 150A)
- SMYD1 (SET and MYND domain containing 1)
- ACTG2 (actin gamma 2, smooth muscle)
- ABHD1 (abhydrolase domain containing 1)
- CARD14 (caspase recruitment domain family member 14)
- LRRC39 (leucine rich repeat containing 39)
- TRPC6 (transient receptor potential cation channel subfamily C member 6)
- LGR6 (leucine rich repeat containing G protein-coupled receptor 6)
- TNFSF13 (TNF superfamily member 13)
- LRRC10B (leucine rich repeat containing 10B)
- MPP2 (MAGUK p55 scaffold protein 2)
- CACNB3 (calcium voltage-gated channel auxiliary subunit beta 3)
- SLC9C2 (solute carrier family 9 member C2 (putative))
- KCNJ6 (potassium inwardly rectifying channel subfamily J member 6)
- LRRC55 (leucine rich repeat containing 55)
- APOA1 (apolipoprotein A1)
- VDR (vitamin D receptor)
- SIT1 (signaling threshold regulating transmembrane adaptor 1)
- AMBP (alpha-1-microglobulin/bikunin precursor)
- CYP2C8 (cytochrome P450 family 2 subfamily C member 8)
- ALX4 (ALX homeobox 4)
- DUSP2 (dual specificity phosphatase 2)
- MAP6 (microtubule associated protein 6)
- ODAD4 (outer dynein arm docking complex subunit 4)
- GDF3 (growth differentiation factor 3)
- ZNF750 (zinc finger protein 750)
- SLC66A3 (solute carrier family 66 member 3)
- MEIS2 (Meis homeobox 2)
- TEKT5 (tektin 5)
- NPIPA6 (nuclear pore complex interacting protein family, member A6)
- PIH1D2 (PIH1 domain containing 2)
- GABRR3 (gamma-aminobutyric acid type A receptor subunit rho3)
- MYH15 (myosin heavy chain 15)
- PKHD1L1 (PKHD1 like 1)
- CLDN23 (claudin 23)
- CACNG2 (calcium voltage-gated channel auxiliary subunit gamma 2)
- GPR82 (G protein-coupled receptor 82)
- PCLAF (PCNA clamp associated factor)
- BYSL (bystin like)
- AKIRIN1 (akirin 1)
- TELO2 (telomere maintenance 2)
- ZNF580 (zinc finger protein 580)
- MTCP1 (mature T cell proliferation 1)
- BEGAIN (brain enriched guanylate kinase associated)
- SH2D5 (SH2 domain containing 5)
- BTBD3 (BTB domain containing 3)
- MPG (N-methylpurine DNA glycosylase)
- ZNF664 (zinc finger protein 664)
- RBM43 (RNA binding motif protein 43)
- PARP11 (poly(ADP-ribose) polymerase family member 11)
- FHOD1 (formin homology 2 domain containing 1)
- AGFG1 (ArfGAP with FG repeats 1)
- SPATA32 (spermatogenesis associated 32)
- FAM43A (family with sequence similarity 43 member A)
- LAG3 (lymphocyte activating 3)
- MSR1 (macrophage scavenger receptor 1)
- UQCRHL (ubiquinol-cytochrome c reductase hinge protein like)
- CDK5RAP1 (CDK5RAP1 mitochondrial tRNA methylthiotransferase)
- FAM171A1 (family with sequence similarity 171 member A1)
- CNTN4 (contactin 4)
- BNIP3L (BCL2 interacting protein 3 like)
- ERCC2 (ERCC excision repair 2, TFIIH core complex helicase subunit)
- STX19 (syntaxin 19)
- H3C4 (H3 clustered histone 4)
- COLEC11 (collectin subfamily member 11)
- ARSG (arylsulfatase G)
- KRT19 (keratin 19)
- IGFBPL1 (insulin like growth factor binding protein like 1)
- TOR2A (torsin family 2 member A)
- MAGI2 (membrane associated guanylate kinase, WW and PDZ domain containing 2)
- EPHA7 (EPH receptor A7)
- ANKRD13B (ankyrin repeat domain 13B)
- ERBB2 (erb-b2 receptor tyrosine kinase 2)
- ARL4A (ARF like GTPase 4A)
- FTO (FTO alpha-ketoglutarate dependent dioxygenase)
- CCDC63 (coiled-coil domain containing 63)
- ACP3 (acid phosphatase 3)
- HDAC10 (histone deacetylase 10)
- SYCE3 (synaptonemal complex central element protein 3)
- NABP1 (nucleic acid binding protein 1)
- MRPS35 (mitochondrial ribosomal protein S35)
- HEXB (hexosaminidase subunit beta)
- ZNRF3 (zinc and ring finger 3)
- PIK3AP1 (phosphoinositide-3-kinase adaptor protein 1)
- TMCO1 (transmembrane and coiled-coil domains 1)
- COL4A4 (collagen type IV alpha 4 chain)
- SPIRE2 (spire type actin nucleation factor 2)
- TIMM9 (translocase of inner mitochondrial membrane 9)
- EFCAB5 (EF-hand calcium binding domain 5)
- SBNO1 (strawberry notch homolog 1)
- ABRAXAS2 (abraxas 2, BRISC complex subunit)
- LSM3 (LSM3 homolog, U6 small nuclear RNA and mRNA degradation associated)
- TTC19 (tetratricopeptide repeat domain 19)
- HEY2 (hes related family bHLH transcription factor with YRPW motif 2)
- ZNF564 (zinc finger protein 564)
- DORIP1 (dopamine receptor interacting protein 1)
- ADGRE2 (adhesion G protein-coupled receptor E2)
- BEND7 (BEN domain containing 7)
- MDH1B (malate dehydrogenase 1B)
- PIRT (phosphoinositide interacting regulator of transient receptor potential channels)
- CFAP90 (cilia and flagella associated protein 90)
- ABCB4 (ATP binding cassette subfamily B member 4)
- OGFOD3 (2-oxoglutarate and iron dependent oxygenase domain containing 3)
- SEMA4F (ssemaphorin 4F)
- ZNF26 (zinc finger protein 26)
- SRM (spermidine synthase)
- PDGFB (platelet derived growth factor subunit B)
- TCEAL8 (transcription elongation factor A like 8)
- RANBP10 (RAN binding protein 10)
- MRPL22 (mitochondrial ribosomal protein L22)
- UBALD2 (UBA like domain containing 2)
- SEM1 (SEM1 26S proteasome subunit)
- ADAMTS17 (ADAM metallopeptidase with thrombospondin type 1 motif 17)
- EPC1 (enhancer of polycomb 1)
- KIF16B (kinesin family member 16B)
- LIN7C (lin-7 cell polarity scaffold C)
- RGP1 (RGP1 partner of RAB6A GEF complex)
- ESRP2 (epithelial splicing regulatory protein 2)
- CCDC93 (CCC complex scaffolding subunit CCDC93)
- RAB33A (RAB33A, member RAS oncogene family)
- INTS10 (integrator complex subunit 10)
- TEFM (transcription elongation factor, mitochondrial)
- NIP7 (nucleolar pre-rRNA processing protein NIP7)
- PTGES3L (prostaglandin E synthase 3 like)
- TSR3 (TSR3 ribosome maturation factor)
- DENR (density regulated re-initiation and release factor)
- ARHGAP10 (Rho GTPase activating protein 10)
- POLR2I (RNA polymerase II subunit I)
- TRIM59 (tripartite motif containing 59)
- EXTL2 (exostosin like glycosyltransferase 2)
- ROMO1 (reactive oxygen species modulator 1)
- GOT2 (glutamic-oxaloacetic transaminase 2)
